Gene set: ETF1
Species: Homo sapiens
Database: Harmonizome dataset CM4AI KOLF21J CRISPRi Gene Perturbation Atlas
Description: eukaryotic translation termination factor 1. This gene encodes a class-1 polypeptide chain release factor. The encoded protein plays an essential role in directing termination of mRNA translation from the termination codons UAA, UAG and UGA. This protein is a component of the SURF complex which promotes degradation of prematurely terminated mRNAs via the mechanism of nonsense-mediated mRNA decay (NMD). Alternate splicing results in multiple transcript variants. Pseudogenes of this gene are found on chromosomes 6, 7, and X. [provided by RefSeq, Aug 2013] (NCBI Entrez Gene Database, 2107)
Set type: gene perturbation
Association: gene-gene perturbation associations by differential expression of gene A following perturbation of gene B
Measurement: gene expression by RNA-seq

Increased expression (224):
OR2A5, GPR52, SLC26A4, LIPH, FOXA2, MBLAC1, TNFSF15, PEAR1, C8orf48, OSR2, SH2D7, CARD16, FGF21, DNAI2, DDX47, ISM2, SPDYE6, FPR2, FAM3D, SLC22A11, SLC22A16, GJA4, ABCC9, LMO1, KCNJ4,
FABP12, PRSS36, SHE, LRRIQ4, HEPHL1, BRICD5, HBM, TREML1, AVP, CPLX3, PARP10, SPNS2, PAX8, SLC15A5, ADAM33, C6orf58, CIITA, TNIP3, LYNX1, BRINP3, BSX, PTGER1, SPAG8, COXFA4L2, HBG2,
VGLL2, ACER1, TCERG1L, FMO2, MUSTN1, GIPR, IFIT1B, PROZ, NHLH1, C3AR1, MISP3, SPMIP11, ZC3H11C, SMIM47, LRRC8C-DT, SPMIP3, RAMACL, H4C14, H2BC3, CALHM5, SMIM36, BDKRB1, XKR3, SLC9A3, TFEC,
TACSTD2, NPNT, TMCO2, ULBP3, GOLGA6L4, CHRD, TUBA3D, TMIE, PRRT4, C1QTNF1, REP15, ABO, CSAG3, HNF1B, MOV10L1, SHC4, HIVEP3, RGS22, CNTFR, SBSN, SCRG1, C2CD4A, KCNK7, CCDC152, IL17REL,
EBF4, CABP5, PTPN22, ITGB3, SIGLEC11, OTOP2, INCA1, CREG1, ZNF493, SCGB1A1, PRSS50, MAPK11, ZXDC, ACKR1, GAB3, SHOX2, ODF4, FAM209A, GABRR1, APBB1IP, AGXT2, ADAM7, VWA3B, OR10R2, CTAGE4,
GPR12, CEBPA, PPP1R14C, TBPL2, CATIP, TTLL10, RBMXL2, KLK7, ACKR2, SLC10A6, TMEM45B, SLX1B, DNAJB7, PPP1R3C, AKR7A3, TRAF3IP3, PFN4, NYX, CHRDL2, OR14A2, TYR, AREG, VENTX, C11orf42, RAMP1,
PCDHAC1, SYTL4, GRAP2, TRPM2, SCN3B, ACRBP, POU3F2, HSD11B1, GLT6D1, PIK3R6, CARD9, ANKRD7, ZNHIT2, CACNA1H, LASP1, RAMAC, NUTM2E, KCNK13, H1-3, EFHB, FHIP2B, AP4B1, KCNT2, TRMO, USE1,
TMSB10, RFTN2, DGKG, PCBP4, SOX15, WFDC2, SYCP1, NEMP1, TMPRSS11E, KCNN2, SELENON, GPR27, FERMT2, EIF4EBP1, ECI2, ENPP5, DPH7, TAF15, IGSF1, NBPF3, ARF5, LDOC1, IKZF5, UQCR10, PLA2G6,
FNTB, PHKB, RPSA2, ZC3H3, ESF1, MCPH1, ATP5MK, MYT1, TMX2, NMRK2, SRPK1, RIC8A, HDHD3, FSIP2, CTNNA3, RXRA, TRIM41, RALGDS, NID2, NSFL1C, VPS25, CDC42BPB, KPNA6, SREK1

Decreased expression (123):
RBFOX2, RNF207, ASB18, LRRC17, RASA4B, THAP8, CELF5, ITFG2, WSCD2, KLF7, NCCRP1, NHLH2, USP6, SGCZ, VPS13D, HAS2, H4C11, PAQR8, SKAP1, SUN2, ADRA1D, ECM2, CKAP4, GPD1L, ZNF442,
PDE1A, TNFRSF25, ITGA4, DONSON, AMN1, H3C13, CLCN1, SMIM31, JOSD2, MYL3, BMP2, SLC10A4, RHBDF1, SPMIP8, PRSS27, CPLANE2, KASH5, H4C13, OR2A14, CD1D, LYST, KLRF1, TMEM278, TRPC3, PGLYRP1,
LBP, BAAT, B3GALT2, MPPED1, TSHR, APCDD1, SLITRK3, LRRC36, ATP6V0A4, BAHCC1, TMEM139, CNTD1, ADAM29, TAPBPL, PKLR, DCST2, INPP1, MMP19, TOM1L1, ITPR1, SELENOH, TMCC3, SAPCD2, ADGRB3, RPRML,
CTDSPL, VEGFC, MPZL3, HRH3, GNG4, KLHL9, ADAMTS2, HNRNPA1L2, DGKI, ALOX12B, HSPB8, INTS6L, ABCA7, KIF4A, ZNF44, TMEM131, UBR2, NFKBIZ, CAMKK2, CD59, AVL9, SLC9A9, KIFC3, ANG, EFNA3,
KLHL21, DCAF10, BATF2, CA3, YIPF4, CDADC1, N4BP2L1, SAMHD1, WDR77, SLC17A9, RHOU, KATNAL2, SFRP1, PPFIA2, DRG2, FIGNL2, NUDT11, COASY, DHX30, CDCA2, FIG4, RGS2, TMEM255B
